CPC007 A375 24H-ncgc00183218-01-10.0
Homo sapiens, Enrichr library LINCS L1000 Chem Pert

Set type: genes differentially expressed after treatment with a drug or compound
Resource: https://clue.io/

Up-regulated or higher (59):
ADAM10, ADRB3, AFF1, AGTR1, AGTR2, AKT1, ALDH3A2, AMDHD2, ASAH1, ASRGL1, ATP2A3, AURKA, BMAL1, C1orf56, C5, CCL25, CD40, CDKN2D, CEP76, CYP2E1, CYP2J2, ENTREP3, EPOR, FGA, GRIK1,
GYPA, JPT2, LILRB3, MNAT1, NOTCH1, NPR2, PCLAF, PKP3, PLP1, PLS3, PLXNB1, PODXL, POLR3F, POP5, RFPL2, RFX1, RPL31, SERPINB3, SLC25A46, SLC27A3, SLC29A1, SLC30A10, SLC38A6, SLC38A7, SLC3A2,
SNAPC3, SOD2, SPINK2, SPPL2B, SQLE, SRC, SRGN, TCF12, TRAM2

Down-regulated or lower (40):
ADD3, APMAP, ARHGEF2, ASB4, ATG3, ATP6V0E1, ATXN7L1, B3GALT2, BGN, CACNB1, CAND1, CCL19, CD163, CD7, CDC14B, CDK17, CHST3, CLEC16A, COL10A1, COL11A1, DFFB, DSN1, ENPP1, GATA3, GCAT,
IL12A, IL6ST, INHBE, KCNJ12, KERA, MAN2B1, MYO1F, PCM1, PPP2R5D, TMEM230, TRAPPC13, ZNF443, ZNF783, ZNHIT2, ZSCAN12
